Organism: Homo sapiens
Source: Harmonizome dataset LINCS L1000 CMAP CRISPR Knockout Consensus Signatures
Set type: gene perturbation
Association: gene-gene associations by differential expression of gene A following perturbation of gene B
Measurement: gene expression by L1000 assay

Increased expression (250):
IFI6, HSPA1A, IFIT1, MX1, IFI44L, DNMT3A, ASS1, OAS1, SNX11, RBM34, ISG15, IFIT3, ZIC1, S100A9, OAS3, S100A8, ACTA2, AQP3, TNFSF10, CXADR, POSTN, IFI27, CEACAM1, GAPDH, MX2,
TM4SF1, ADM, FABP4, SCD5, USP7, ANXA1, RRAGD, OAS2, F2RL1, GNAS, S100A7, PIEZO2, FABP5, CXCL14, TRIM29, IFI44, FABP7, CASP10, NRCAM, HSPH1, HBB, PI3, EIF2S3, RALB, SLC7A7,
ABLIM1, ACLY, PELI1, MYH11, ITGA6, TSPO, LAMC2, HSPA2, IER5, SPTBN1, RND3, MYO1B, GPX2, H2BC5, FN1, CLEC2B, AHNAK2, MFAP5, DNAJB1, AMDHD2, CLTB, CDKN1A, RELB, ABCG2, SPRR1B,
GPRC5A, KRT6A, FNDC3B, KRT17, EMP1, LRRN3, HSPA6, CX3CR1, HTRA1, CASP2, NRN1, ATP1A2, PARD3, EIF6, IFIH1, RIN3, PERP, PARP12, PDLIM1, PCDH9, PFKL, VSNL1, ACKR3, VSIG4, FGB,
TXN, MARCKS, SCD, LYPD3, KRT14, CDK5RAP3, ISG20, SP100, INHBB, HERC5, ZNF706, S100B, THBS2, RIGI, RBMS1, UCP2, BAG3, MAFB, ATF4, CXCL8, TUBB2B, CLIC4, AOC1, CSTB, HOMER3,
CLIC5, AP1S2, SLC67A1, ARHGEF12, LGALS9, RSAD2, S100A10, H2AC6, GCNT3, CDA, EGR1, HSP90AA1, VPS37B, PABPC3, SERPINB5, IL1B, LRP4, PHF11, TENT5A, SLC18A1, AIM2, PKD1P1, MFAP3L, CRK, TIMP4,
SAMD9, ADH1B, CCN3, GGT1, YBX3, NDRG1, INAVA, CP, PPA1, TNFRSF21, C21orf91, OPHN1, PRAME, EIF3H, ITGB4, MINK1, TNFAIP2, ANK2, TDRD7, RAB6B, DNAJB2, DKK3, RCBTB2, GSN, CFD,
INSM1, FAR2, PHLDA3, RASGRP3, IL1RN, QPRT, CES3, TPD52, F3, MVP, FGFBP1, DAPK1, SLPI, ADAR, ABCA1, UBE2L6, CSRP2, SLC2A6, COL4A1, SFN, ROBO1, COCH, SYNE3, ABHD6, CELF2,
AKR1C2, CRYAB, GUSBP3, DSP, EIF5A, BHLHE41, PODXL, XAF1, AKR1B10, TFG, MKNK2, HSD17B2, FGF1, SAT1, SPINK1, NPIPA1, SWAP70, TIMP3, PSMB7, RSL1D1, SPRR1A, MBD2, CDH18, PFKP, RELN,
NOLC1, GRB7, KLK10, HIGD2A, SUPV3L1, MYO1C, SPATS2L, INPP4B, SP110, MAP4K4, TYRP1, SPR, HSPA8, RNASET2, ETHE1, CALB1, FXYD5, THBS1, TCP1, NPIPB3, ASPN, CEACAM6, SPRR2B, YWHAZ, SIRPA

Decreased expression (250):
TM9SF3, AKR7A2, MXRA7, MMP9, CXCL9, JMJD6, TSPAN13, LYZ, GZMB, DNAJA3, RAB13, BANK1, ID1, GZMK, DLK1, TMT1A, CXCL13, CLU, CD40, FCER1A, TOB1, CHKB, MYBL1, PTK2, SIRT3,
ARMCX2, ESR1, APMAP, POLG2, PENK, TMEM106B, ERLIN2, CDC20, NHS, SIAH2, CCL5, CCL19, KIF20A, MAD2L1, CLEC11A, GSTM3, STK17A, NBL1, IL7R, AKR7A3, ZBTB18, PHTF2, DPY19L4, RAB40B, ANPEP,
IGFBP2, ENPP2, NRGN, TMEM165, TMEM38B, CHI3L1, HELLS, PRKAR2B, VCAM1, RPA3, SCNN1A, ADAMDEC1, PBX1, NMU, ADIRF, IDO1, PRKACB, TMEM14B, NKG7, ETNK1, UAP1, GZMA, BLNK, DCXR, JCHAIN,
CPB1, GPD1L, POLE2, LRBA, BCHE, NPR3, NIPSNAP2, NUCKS1, PDGFC, CMTM6, CD8A, CCNB2, AIMP1, TRAPPC4, TBC1D9, LDOC1, RAD23B, MAGEB2, HOXC6, HADHA, CRLF1, NPY, DEPDC1, SLC3A1, AMD1,
FGFR3, CXCL6, ATP13A3, GPR183, SELENBP1, WNT5A, CEBPA, ADAM9, KCNE4, SMS, DCK, COQ2, PDGFRA, CCDC47, ZNF226, SLC39A6, CHSY1, GREB1, ECI2, KRT19, PFKM, ZNF586, CDC7, PPBP, EEF1AKMT3,
SLC44A4, PRF1, TUSC3, FBXO11, PTGER4, RASGRP1, GNG10, ZSCAN31, EMILIN1, ELF2, KANK2, DDHD2, HMGN4, RLIG1, OGFOD3, RBM38, TUBA1A, ZNF329, ARL3, CD81, ELOVL6, COPS4, UBE2S, THYN1, G3BP2,
TMPRSS4, MB, CCNA2, WFDC2, AKAP7, HSD11B1, KRAS, SPCS3, KLRB1, PDIA3, TMA16, GLIPR1, ALCAM, NCAPD3, NEK2, GSAP, DNAJC12, PRKAR1A, ATF1, GTSE1, FAM3C, GPR18, PRPS2, DBF4, SLC25A37,
MS4A3, ZCCHC24, LBR, ADCY3, MPHOSPH9, SIDT2, SKIC8, LY75, ZNF587, EIF4E, PPP1R3C, CD2, PGC, MAGEF1, CCN6, IMPA2, RCN2, FGFR2, RAB20, TMEM14A, PBK, OIP5, FBXO5, DLGAP5, PCLO,
MAP3K5, GINS1, PROM1, ERI2, ARG2, NEMP1, RNF11, GPSM2, CEP57, ABCC4, XK, SMURF2, MSLN, SEC23A, DEK, CBR4, SFRP1, SPON2, GRHL2, CA2, FKBP1B, PIGN, FAM234B, SPC25, ID4,
RHOBTB3, TMEM106C, MICU2, NSMCE4A, NETO2, STRN3, ALDH2, GRAMD1C, LIMA1, TMX1, ITGB3BP, PRELID3B, BIRC5, METTL4, ZNF184, NDUFA5, APOBEC3B, CD69, SUB1, GPRC5C, ARMCX6, CSRP3, KIF11, GFOD3P, SLC19A2

Set: TEK
TEK tyrosine kinase, endothelial. This gene encodes a receptor that belongs to the protein tyrosine kinase Tie2 family. The encoded protein possesses a unique extracellular region that contains two immunoglobulin-like domains, three epidermal growth factor (EGF)-like domains and three fibronectin type III repeats. The ligand angiopoietin-1 binds to this receptor and mediates a signaling pathway that functions in embryonic vascular development. Mutations in this gene are associated with inherited venous malformations of the skin and mucous membranes. Alternative splicing results in multiple transcript variants. Additional alternatively spliced transcript variants of this gene have been described, but their full-length nature is not known. [provided by RefSeq, Feb 2014] (NCBI Entrez Gene Database, 7010)
Link: https://ncbi.nlm.nih.gov/gene/7010
